Organism: Homo sapiens
Source: Enrichr library LINCS L1000 Chem Pert
Set type: genes differentially expressed after treatment with a drug or compound
Resource: https://clue.io/

Up-regulated or higher (91):
ABCE1 ABI2 ADH5 APOA1 ARHGEF16 B9D2 BMAL1 BTF3P11 CAPG CCKAR CCNC CEP76 CFAP68 CHML CMPK1 CNTN1 COPS7B COPS8 CPD CRBN CRTAP CTNNAL1 CUL9 CYCS DCAF11
DLGAP4 DNMT1 EHD2 ENDOU ETS1 FBXO9 FLJ42627 GABPB1 H2BC8 HBS1L HMOX1 HSPA1L HUNK HUS1 IGFBP1 IL13RA1 IL27RA INHBE INPP5B IQSEC3 ITGB5 JAG2 KCNH6 LHCGR LIMCH1
LMO4 LRTM1 MLEC MSX1 MTA1 NAV2 NOP14-AS1 NPHP4 NPTN NR0B2 NR4A3 NRG1 PDE4DIP PHKA1 PKLR PPFIBP1 PPFIBP2 PPIA PPP1CA PPP1R14B PPP2R5D PRR14 PSMD10 PWP1 RBM8A
RELB RPA2 SFRP1 SYNRG TALDO1 TANC2 TBC1D1 TCP10L3 TCP11L1 UBR7 USP15 WNT7A WSB2 XIST XK YME1L1

Down-regulated or lower (68):
- ABCC6 (ATP binding cassette subfamily C member 6)
- ADCY2 (adenylate cyclase 2)
- ADGRB3 (adhesion G protein-coupled receptor B3)
- ADRB3 (adrenoceptor beta 3)
- AKIRIN2-AS1
- AKR1A1 (aldo-keto reductase family 1 member A1)
- AKR1C1 (aldo-keto reductase family 1 member C1)
- ANK2 (ankyrin 2)
- APBB2 (amyloid beta precursor protein binding family B member 2)
- ARFRP1 (ARF related protein 1)
- ARTN (artemin)
- ASAP3 (ArfGAP with SH3 domain, ankyrin repeat and PH domain 3)
- ASPH (aspartate beta-hydroxylase)
- ATP4A (ATPase H+/K+ transporting subunit alpha)
- ATP9A (ATPase phospholipid transporting 9A)
- BAHD1 (bromo adjacent homology domain containing 1)
- BCAT1 (branched chain amino acid transaminase 1)
- BRCA1 (BRCA1 DNA repair associated)
- BTC (betacellulin)
- CALD1 (caldesmon 1)
- CCL5 (C-C motif chemokine ligand 5)
- CD69 (CD69 molecule)
- CDK10 (cyclin dependent kinase 10)
- CEP135 (centrosomal protein 135)
- CEP57 (centrosomal protein 57)
- CEP83 (centrosomal protein 83)
- CEP85 (centrosomal protein 85)
- CER1 (cerberus 1, DAN family BMP antagonist)
- CFLAR (CASP8 and FADD like apoptosis regulator)
- CLDN7 (claudin 7)
- CLPP (caseinolytic mitochondrial matrix peptidase proteolytic subunit)
- CYP1A1 (cytochrome P450 family 1 subfamily A member 1)
- DCT (dopachrome tautomerase)
- DDX60 (DExD/H-box helicase 60)
- DENR (density regulated re-initiation and release factor)
- DHRS2 (dehydrogenase/reductase 2)
- DLGAP1 (DLG associated protein 1)
- DNAH3 (dynein axonemal heavy chain 3)
- DNAJC2 (DnaJ heat shock protein family (Hsp40) member C2)
- ECEL1 (endothelin converting enzyme like 1)
- EHMT1 (euchromatic histone lysine methyltransferase 1)
- ERG (ETS transcription factor ERG)
- ESRRA (estrogen related receptor alpha)
- ESS2 (ess-2 spliceosome associated protein)
- FBN1 (fibrillin 1)
- FBXL6 (F-box and leucine rich repeat protein 6)
- FMO2 (flavin containing dimethylaniline monoxygenase 2)
- FN1 (fibronectin 1)
- FPGS (folylpolyglutamate synthase)
- GCAT (glycine C-acetyltransferase)
- GGA1 (golgi associated, gamma adaptin ear containing, ARF binding protein 1)
- GOLPH3L (golgi phosphoprotein 3 like)
- GP2 (glycoprotein 2)
- GYG2 (glycogenin 2)
- HCG4B (HLA complex group 4B)
- HCN2 (hyperpolarization activated cyclic nucleotide gated potassium and sodium channel 2)
- HIKESHI (heat shock protein nuclear import factor hikeshi)
- ICMT (isoprenylcysteine carboxyl methyltransferase)
- PARP2 (poly(ADP-ribose) polymerase 2)
- PIK3R3 (phosphoinositide-3-kinase regulatory subunit 3)
- PSMB10 (proteasome 20S subunit beta 10)
- QTMAN (queuosine-tRNA mannosyltransferase)
- RAB27A (RAB27A, member RAS oncogene family)
- SH3BP5 (SH3 domain binding protein 5)
- STAT5B (signal transducer and activator of transcription 5B)
- TBC1D31 (TBC1 domain family member 31)
- TNFRSF4 (TNF receptor superfamily member 4)
- ZSCAN2 (zinc finger and SCAN domain containing 2)

Gene list: CPC006 SKMEL28 6H-l-690,488-10.0
